# LJP006 BT20 24H-QL-X-138-10

Organism: Homo sapiens
Source: Enrichr library LINCS L1000 Chem Pert
Set type: genes differentially expressed after treatment with a drug or compound
Resource: https://clue.io/

Up-regulated or higher (177):
SFRP4, RNF103, FGF13, CREBBP, RETREG1, MT1G, DEPP1, ARG1, CCDC28A, KLHL24, CD163, NEAT1, PIK3IP1, TSC22D3, SCGB1D2, CXCL14, NAMPT, IST1, OSR2, GOLGA8A, ZBTB18, HDAC5, IL1R2, NCK1, MMP14,
SIRT1, H2BC5, SDCBP, MXI1, CDKN1B, DHRS3, N4BP2L1, INSR, EFNA1, FOXO1, SAMSN1, TBC1D15, KLF11, CEBPD, H1-2, PDZK1IP1, ATG14, TPP1, ZNF451, N4BP2L2, RAE1, NOS3, CLK4, GABARAPL1, MT1E,
GNPDA1, GPM6B, ERBB3, FXYD3, ERBB4, ABHD4, IFITM1, PGGHG, MT1HL1, HES1, ZNF292, CA11, CDKN1C, SNCA, IRS2, SELENOP, CCNG2, RLF, RBM34, FNTA, RIOK3, YTHDC1, MT1X, KDM3A, MT1H,
KDM5A, F13A1, BIRC2, BHLHE40, AHNAK2, ISLR, H4C8, RNF13, RNMT, KAT6A, BCL6, H3C10, NR1D2, PAN2, TXNIP, SQSTM1, COL1A1, VAV3, MAP1LC3B, RRAGD, GLUL, TRPS1, EAPP, BRD8, CBLB,
AZGP1, UBE2B, RETREG3, TXNL4B, NEU1, OSER1, BIRC3, GDF15, ANKRA2, RNF144A, SATB1, NUPR1, GPNMB, ISG20, BTG1, SIK3, CD55, AZU1, SOD2, EPHX1, MS4A3, SAT1, GADD45B, S100P, DDIT3,
PHF3, HBP1, DNAJC12, ICAM2, RB1CC1, PEG3, NBR1, ARID4B, FOXO4, DDB2, ABCA1, KLHL21, HSPBAP1, LACTB2, PSPC1, NPC1, TTC17, RPL36, CALCOCO1, KYNU, PHLPP1, HMMR, TUT7, H2AC11, GBP2,
CHI3L1, ATG13, UBXN7, CAMLG, RNASE4, RRAGC, ELANE, NPTX2, HMOX1, SLC30A1, H2AC6, ST6GAL1, CHIC2, CTSB, RYBP, EBAG9, H1-0, TCN1, RND3, H2BC12, RTN2, ZMYM2, GOLGA7, SWAP70, SCGB2A2,
ARL8B, SYBU

Down-regulated or lower (157):
ACAT2, ACLY, AGR2, AKAP12, AKR1B10, ALDH1A3, AMIGO2, ANXA3, AREG, ARPC2, ATP1B1, BIN1, C2CD2, C6orf62, CALM1, CAPG, CAPN2, CCND1, CD200, CD24, CD58, CDC25A, CDC42, CDH6, CHST15,
CKAP4, CLIC3, CNN3, CST6, CTSZ, CYB561, CYTL1, DAG1, DBN1, DKK1, DKK3, DNAJA1, DPYSL2, DPYSL3, DYNLT1, EFNB2, EIF5A, ENC1, ENO1, EZR, F3, FABP4, FABP5, FASN, FERMT1,
FHL1, FN1, FOLR1, FOSL1, GAL, GFOD1, GPRC5A, GSTA1, HACD1, HLA-DQA1, HNRNPAB, HOPX, HS3ST1, HSPA8, HSPB1, IDH1, IER3, IGHD, IGHM, IGKC, IGSF3, INA, ITGA4, ITGA6, JCHAIN,
JPT1, KRT17, KRT18, KRT19, LAPTM4B, LGALS3BP, LIMCH1, LPGAT1, LPL, LRP8, MALL, MAT2A, MICAL2, MSMB, MTHFD2, MYBL2, MYCBP, MYH10, MYOF, NDNF, NPR3, NR2F1, NXN, PDIA4, PDXK,
PFKP, PGM1, PHLDA2, PLCB3, PNP, PPA1, PPARG, PPIC, PPP1R14B, PPP1R3C, PPP3CA, PRKCD, PRKCZ, PSAT1, PSCA, RALB, RANBP1, RRM2, RTN1, S100A10, S100A2, SCD, SDC1, SDC2, SELENOW,
SEMA3C, SERPINE2, SFN, SFTPA2, SFTPB, SFTPC, SKP2, SLC25A1, SPATS2L, SPINK5, SRSF9, TFDP1, TFPI2, TFRC, TLCD3A, TMEM47, TMSB15A, TNNC1, TOX3, TPM1, TPM2, TSPAN8, TUBB, TUBB3, TUBB4B,
TUBB6, TYMS, UXS1, VIM, WSB2, YWHAB, YWHAE
